LLY-507
Homo sapiens, Harmonizome dataset LINCS L1000 CMAP Chemical Perturbation Consensus Signatures

Set type: small molecule perturbation
Association: gene-small molecule associations by differential expression of gene following small molecule perturbation
Measurement: gene expression by L1000 assay

Increased expression (18):
- MAMLD1 (mastermind like domain containing 1)
- INSIG1 (insulin induced gene 1)
- PNPLA3 (patatin like domain 3, 1-acylglycerol-3-phosphate O-acyltransferase)
- ACAT2 (acetyl-CoA acetyltransferase 2)
- ALDOC (aldolase, fructose-bisphosphate C)
- FADS1 (fatty acid desaturase 1)
- FDPS (farnesyl diphosphate synthase)
- FDFT1 (farnesyl-diphosphate farnesyltransferase 1)
- SCD (stearoyl-CoA desaturase)
- MSMO1 (methylsterol monooxygenase 1)
- TBX2 (T-box transcription factor 2)
- HMGCS1 (3-hydroxy-3-methylglutaryl-CoA synthase 1)
- SQLE (squalene epoxidase)
- HSD17B7 (hydroxysteroid 17-beta dehydrogenase 7)
- SLC2A6 (solute carrier family 2 member 6)
- DHCR24 (24-dehydrocholesterol reductase)
- ERG28 (ergosterol biosynthesis 28 homolog)
- CYP51A1 (cytochrome P450 family 51 subfamily A member 1)

Decreased expression (1):
- CD40 (CD40 molecule)
